Set: CPC014 NEU 24H-r2146-10.0
Species: Homo sapiens
Database: Enrichr library LINCS L1000 Chem Pert
Set type: genes differentially expressed after treatment with a drug or compound
Resource: https://clue.io/

Up-regulated or higher (100):
- ABCA1 (ATP binding cassette subfamily A member 1)
- ADCYAP1 (adenylate cyclase activating polypeptide 1)
- ADRA1A (adrenoceptor alpha 1A)
- AKAP8L (A-kinase anchoring protein 8 like)
- AKAP9 (A-kinase anchoring protein 9)
- ALDOB (aldolase, fructose-bisphosphate B)
- AMZ2 (archaelysin family metallopeptidase 2)
- ANAPC5 (anaphase promoting complex subunit 5)
- ANKRD12 (ankyrin repeat domain 12)
- ARHGDIA (Rho GDP dissociation inhibitor alpha)
- ASMTL (acetylserotonin O-methyltransferase like)
- ATG4B (autophagy related 4B cysteine peptidase)
- ATRX (ATRX chromatin remodeler)
- AURKA (aurora kinase A)
- BBLN (bublin coiled coil protein)
- BMP15 (bone morphogenetic protein 15)
- BSPRY (B-box and SPRY domain containing)
- CAPRIN1 (cell cycle associated protein 1)
- CASKIN2 (CASK interacting protein 2)
- CCKAR (cholecystokinin A receptor)
- CCL25 (C-C motif chemokine ligand 25)
- CCR3 (C-C motif chemokine receptor 3)
- CD81 (CD81 molecule)
- CD93 (CD93 molecule)
- CDC42 (cell division cycle 42)
- CEACAM7 (CEA cell adhesion molecule 7)
- CENPC (centromere protein C)
- CEP104 (centrosomal protein 104)
- CEP57 (centrosomal protein 57)
- CEP97 (centrosomal protein 97)
- CFH (complement factor H)
- CHAF1B (chromatin assembly factor 1 subunit B)
- CLN3 (CLN3 lysosomal/endosomal transmembrane protein, battenin)
- CNTN1 (contactin 1)
- COL11A2 (collagen type XI alpha 2 chain)
- COQ8A (coenzyme Q8A)
- CRBN (cereblon)
- CRYGC (crystallin gamma C)
- CTF1 (cardiotrophin 1)
- CYLD (CYLD lysine 63 deubiquitinase)
- CYP2R1 (cytochrome P450 family 2 subfamily R member 1)
- DDX4 (DEAD-box helicase 4)
- DEXI (Dexi homolog)
- DICER1 (dicer 1, ribonuclease III)
- DMAC2 (distal membrane arm assembly component 2)
- DMP1 (dentin matrix acidic phosphoprotein 1)
- DOCK6 (dedicator of cytokinesis 6)
- DPM2 (dolichyl-phosphate mannosyltransferase subunit 2, regulatory)
- DTL (denticleless E3 ubiquitin protein ligase adapter)
- DVL1 (dishevelled segment polarity protein 1)
- DYNC1LI1 (dynein cytoplasmic 1 light intermediate chain 1)
- EDA (ectodysplasin A)
- EML3 (EMAP like 3)
- ENTREP3 (endosomal transmembrane epsin interactor 3)
- EP300 (EP300 lysine acetyltransferase)
- ESR1 (estrogen receptor 1)
- FNBP1 (formin binding protein 1)
- FPR3 (formyl peptide receptor 3)
- GAS2 (growth arrest specific 2)
- GSDME (gasdermin E)
- GUF1 (GTP binding elongation factor GUF1)
- GYS1 (glycogen synthase 1)
- HADHA (hydroxyacyl-CoA dehydrogenase trifunctional multienzyme complex subunit alpha)
- HFE (homeostatic iron regulator)
- HSP90B1 (heat shock protein 90 beta family member 1)
- HSPH1 (heat shock protein family H (Hsp110) member 1)
- HTR5A (5-hydroxytryptamine receptor 5A)
- JPT2 (Jupiter microtubule associated homolog 2)
- KIRREL1 (kirre like nephrin family adhesion molecule 1)
- KLF9 (KLF transcription factor 9)
- KLHL21 (kelch like family member 21)
- LDB3 (LIM domain binding 3)
- MBNL2 (muscleblind like splicing regulator 2)
- MOCS2 (molybdenum cofactor synthesis 2)
- MOG (myelin oligodendrocyte glycoprotein)
- NFKBIB (NFKB inhibitor beta)
- NR0B1 (nuclear receptor subfamily 0 group B member 1)
- NR0B2 (nuclear receptor subfamily 0 group B member 2)
- NREP (neuronal regeneration related protein)
- PGRMC1 (progesterone receptor membrane component 1)
- PHGDH (phosphoglycerate dehydrogenase)
- POLG2 (DNA polymerase gamma 2, accessory subunit)
- PRB1 (proline rich protein BstNI subfamily 1)
- PRDX6 (peroxiredoxin 6)
- PRL (prolactin)
- PTK2B (protein tyrosine kinase 2 beta)
- PTPRF (protein tyrosine phosphatase receptor type F)
- RAB5A (RAB5A, member RAS oncogene family)
- RAP2A (RAP2A, member of RAS oncogene family)
- RBM15B (RNA binding motif protein 15B)
- RITA1 (RBPJ interacting and tubulin associated 1)
- SEC61A2 (SEC61 translocon subunit alpha 2)
- SGF29 (SAGA complex associated factor 29)
- SMC1A (structural maintenance of chromosomes 1A)
- SNCA (synuclein alpha)
- SYNGR3 (synaptogyrin 3)
- TMEM258 (transmembrane protein 258)
- TRAP1 (TNF receptor associated protein 1)
- UBE3B (ubiquitin protein ligase E3B)
- ZNF586 (zinc finger protein 586)

Down-regulated or lower (112):
- ABCF2 (ATP binding cassette subfamily F member 2)
- ACKR4 (atypical chemokine receptor 4)
- ACSF2 (acyl-CoA synthetase family member 2)
- ACTL7A (actin like 7A)
- ADCK2 (aarF domain containing kinase 2)
- ADSS2 (adenylosuccinate synthase 2)
- AICDA (activation induced cytidine deaminase)
- ALDH3A2 (aldehyde dehydrogenase 3 family member A2)
- ALDH4A1 (aldehyde dehydrogenase 4 family member A1)
- ALOX5AP (arachidonate 5-lipoxygenase activating protein)
- ALPG (alkaline phosphatase, germ cell)
- AOX1 (aldehyde oxidase 1)
- AP1S1 (adaptor related protein complex 1 subunit sigma 1)
- AP3S2 (adaptor related protein complex 3 subunit sigma 2)
- APEH (acylaminoacyl-peptide hydrolase)
- API5 (apoptosis inhibitor 5)
- APLNR (apelin receptor)
- APMAP (adipocyte plasma membrane associated protein)
- ARHGAP33 (Rho GTPase activating protein 33)
- ARPP19 (cAMP regulated phosphoprotein 19)
- ASAP3 (ArfGAP with SH3 domain, ankyrin repeat and PH domain 3)
- ASS1 (argininosuccinate synthase 1)
- ATG4A (autophagy related 4A cysteine peptidase)
- ATP5MJ (ATP synthase membrane subunit j)
- BCLAF1 (BCL2 associated transcription factor 1)
- BEX4 (brain expressed X-linked 4)
- BTBD3 (BTB domain containing 3)
- CACNA1I (calcium voltage-gated channel subunit alpha1 I)
- CADM4 (cell adhesion molecule 4)
- CCDC30 (coiled-coil domain containing 30)
- CCDC81 (coiled-coil domain containing 81)
- CCL13 (C-C motif chemokine ligand 13)
- CD36 (CD36 molecule (CD36 blood group))
- CD3E (CD3 epsilon subunit of T-cell receptor complex)
- CD7 (CD7 molecule)
- CDC14B (cell division cycle 14B)
- CDC25A (cell division cycle 25A)
- CDC42BPA (CDC42 binding protein kinase alpha)
- CELSR3 (cadherin EGF LAG seven-pass G-type receptor 3)
- CETN3 (centrin 3)
- CFAP68 (cilia and flagella associated protein 68)
- CIZ1 (CDKN1A interacting zinc finger protein 1)
- CLN3 (CLN3 lysosomal/endosomal transmembrane protein, battenin)
- CNGB1 (cyclic nucleotide gated channel subunit beta 1)
- CNOT8 (CCR4-NOT transcription complex subunit 8)
- COA1 (cytochrome c oxidase assembly factor 1)
- COLEC11 (collectin subfamily member 11)
- CYP2A7 (cytochrome P450 family 2 subfamily A member 7)
- DDR1 (discoidin domain receptor tyrosine kinase 1)
- DICER1 (dicer 1, ribonuclease III)
- DLK2 (delta like non-canonical Notch ligand 2)
- DMWD (DM1 locus, WD repeat containing)
- DNAJB6 (DnaJ heat shock protein family (Hsp40) member B6)
- DNPEP (aspartyl aminopeptidase)
- DUSP11 (dual specificity phosphatase 11)
- EFCAB11 (EF-hand calcium binding domain 11)
- EIF1AX (eukaryotic translation initiation factor 1A X-linked)
- EML3 (EMAP like 3)
- ENPP1 (ectonucleotide pyrophosphatase/phosphodiesterase 1)
- EPAS1 (endothelial PAS domain protein 1)
- EPB41L1 (erythrocyte membrane protein band 4.1 like 1)
- FGA (fibrinogen alpha chain)
- GABRR2 (gamma-aminobutyric acid type A receptor subunit rho2)
- GAS8-AS1 (GAS8 antisense RNA 1)
- GGCX (gamma-glutamyl carboxylase)
- HBB (hemoglobin subunit beta)
- HLA-DRA (major histocompatibility complex, class II, DR alpha)
- ID2 (inhibitor of DNA binding 2)
- IFI44L (interferon induced protein 44 like)
- IFT122 (intraflagellar transport 122)
- IFT74 (intraflagellar transport 74)
- IGFBP1 (insulin like growth factor binding protein 1)
- IL1R2 (interleukin 1 receptor type 2)
- JADE2 (jade family PHD finger 2)
- KDR (kinase insert domain receptor)
- KHK (ketohexokinase)
- KLHL26 (kelch like family member 26)
- LHFPL6 (LHFPL tetraspan subfamily member 6)
- LINC00588 (long independently transcribed non-coding RNA 588)
- LLPH (LLP homolog, long-term synaptic facilitation factor)
- MAB21L1 (mab-21 like 1)
- MTCL1 (microtubule crosslinking factor 1)
- NAV2 (neuron navigator 2)
- NOP14-AS1 (NOP14 antisense RNA 1)
- NR3C1 (nuclear receptor subfamily 3 group C member 1)
- NR3C2 (nuclear receptor subfamily 3 group C member 2)
- NRXN3 (neurexin 3)
- OR1D2 (olfactory receptor family 1 subfamily D member 2)
- PNKP (polynucleotide kinase 3'-phosphatase)
- PPP2R5D (protein phosphatase 2 regulatory subunit B'delta)
- PWP1 (PWP1 homolog, endonuclein)
- PXN (paxillin)
- RAB27A (RAB27A, member RAS oncogene family)
- RELB (RELB proto-oncogene, NF-kB subunit)
- REX1BD (required for excision 1-B domain containing)
- RPP38 (ribonuclease P/MRP subunit p38)
- SDHAF3 (succinate dehydrogenase complex assembly factor 3)
- SENP6 (SUMO specific peptidase 6)
- SKP1 (S-phase kinase associated protein 1)
- STAMBP (STAM binding protein)
- STAT5B (signal transducer and activator of transcription 5B)
- STK10 (serine/threonine kinase 10)
- SUV39H1 (SUV39H1 histone lysine methyltransferase)
- TAF7L (TATA-box binding protein associated factor 7 like)
- TGFB2 (transforming growth factor beta 2)
- TJP1 (tight junction protein 1)
- TMEM230 (transmembrane protein 230)
- TPD52L2 (TPD52 like 2)
- ZNF512B (zinc finger protein 512B)
- ZNF821 (zinc finger protein 821)
- ZNF83 (zinc finger protein 83)
- ZNF862 (zinc finger protein 862)
